Organism: Homo sapiens
Source: Harmonizome dataset LINCS L1000 CMAP CRISPR Knockout Consensus Signatures
Set type: gene perturbation
Association: gene-gene associations by differential expression of gene A following perturbation of gene B
Measurement: gene expression by L1000 assay

Increased expression (225):
IFI27 XIC ADIRF HSPA1A TNFSF10 MT1E IFIT1 PTGS2 S100P ISG20 HMOX1 ALDH1A1 MT1F IFIT3 TFPI2 MX1 AKAP12 GPRC5A AMIGO2 MT1X CXCL8 FXYD3 DKK1 SERPINB2 IFI6
SYT1 PLK2 MDK IFI44L ISG15 ARHGEF3 MAP4K4 MT1H IFI16 TRIM22 SERPINA5 FIS1 ASS1 KRT17 SERPINA1 SLPI KCNJ16 KRT14 TIPARP MT1HL1 DUSP5 LGALS3BP MT1G MT2A PARP12
AQP1 TM4SF1 MAGED2 CDKN1A EGFL6 RSAD2 PTGER4 IER5 NEAT1 CARMIL1 KLF2 CAV1 MAGEA3 OAS2 DEFB1 LAMC2 CHAC1 ABCG2 SPTBN1 KRT19 HSPA6 HSPB8 CCN2 PKD1P1 ADGRG2
AKAP9 CRYAB UCHL1 ANXA1 THBS2 CD93 MNAT1 MIR22HG DHRS2 SLC30A1 IL1RN ELF1 BAG3 EIF2S3 NT5E CTTN FABP4 IGF1R PLAAT3 SMC1A MVP SCGB2A1 FGF13 IFI44 COL14A1
TRAM1 STXBP2 SAMD9 SNAP25 HERC6 PRNP RTCA CAV2 LAMA3 WFDC2 SGCE G0S2 MFAP5 TSPAN8 TACSTD2 MYO1C PEG3 CAPN3 FEZ1 THBS1 ETNK1 ITIH5 FN1 CYP4B1 OAS3
OGN BIRC3 RPS26 BTG2 NPY1R AGPS AKR1C3 GPNMB HSPH1 SNAPC1 TNFAIP2 RNASET2 TSPAN13 STK10 COG7 MX2 CTSV MTUS1 NUDT9 PMAIP1 SSPN NPIPB3 IL6 BAMBI DMAC2L
FABP5 AMOTL2 IRF1 CLDN10 CAVIN3 KDM6A STOM INPP4B ARFGEF1 TAC1 HSP90AA1 RELB MICB MGP SNHG32 RPS27L SLC6A14 MAST4 NAT1 TTN SP110 CXCL2 SQSTM1 DNAJB9 IL6ST
MXRA5 PTHLH CD200 FRMD4B OAS1 IFIT5 TNFRSF10B KLHL41 UGCG NR4A2 PLLP GADD45A CASP10 GCNT3 NPIPA1 PCSK5 ZYX CMAS TENT5A ZBTB10 GPM6B TMT1A DUSP7 AOC1 FZD6
DDX3X SPINK1 LMCD1 CEBPB AREG MCL1 NFIB FADD PSAP CD55 ZBED2 UPP1 ARHGAP29 KLHL24 FLRT3 TRIM38 GPX7 HTR2B ABLIM1 DNAJC2 ECM1 CALB1 PLTP TCN1 CARD10

Decreased expression (227):
RPS4Y1, KDM5D, MAP7, TMEM158, EIF1AY, SLC5A6, CHI3L1, HS2ST1, FGFR3, FASN, RAPSN, A2M, NVL, SELENOP, BIRC5, OLFM4, EREG, FCER1A, WASHC4, NFATC3, PCP4, DDX3Y, SDC2, DEGS1, NR2F1,
CHKB, MMP12, CLCA1, MBOAT7, RNASE6, DCXR, CD320, CXCL9, SPARC, CNPY3, MAP3K5, CIT, MARCKSL1, EXPH5, SELENBP1, PSRC1, ALDH3A2, IGFBP5, SCD, IMPA2, RXRA, RBM3, TM7SF2, ZBTB18, GSE1,
PRKD3, NEBL, PLPP3, SRD5A1, JPT2, CPS1, LRIG1, KIF1B, ADAMDEC1, APMAP, CXADR, NUCKS1, PMM2, SLC37A4, CCDC86, IPO9, POLR2L, KLHDC3, KIF20A, RUBCNL, SPARCL1, DLGAP5, CRLF1, LEPR, CPA3,
PCSK1, HOPX, TGFB1, ENO2, DLK1, DHCR7, CD52, ACAT2, MREG, SUB1, PLOD2, DEK, OIP5, DPYSL3, DDHD2, GPSM2, HCLS1, TTC3, LSS, UBL3, LTF, MTARC1, EPAS1, CALML3, CPQ,
DSP, HMGB3, FABP6, NT5DC2, RARRES2, SORL1, MYCL, RERE, DHCR24, HADHA, PAX6, TTC38, ERBB3, LMNB2, DVL1, NEK2, DCT, DHRS3, CD38, NPY, DPYD, ACTC1, INSIG1, CLU, MDFIC,
AKR1B1, TRMT5, LGR5, NMU, NQO2, PLPBP, MMP9, DCK, DGS2, DEFA5, ACSL1, ADARB1, LMNB1, H2AX, OGFOD3, RAB25, PIMREG, ITGAE, CCNA2, NUDT21, DLEU1, TMEM38B, SREBF2, ESRP2, PDLIM3,
FOXM1, RNF43, HERPUD1, AKR7A2, CYP2D7, SKIC2, ZBED1, LYZ, MSH2, ZNF274, ENO3, VSNL1, SIRT3, CYP2A6, TARDBP, CCR5, TIMM22, CHST2, FABP7, TROAP, THYN1, TMX1, BMP4, ERLIN2, CPE,
PFKM, GTSE1, SLCO4A1, CBS, DEAF1, GPM6A, LBR, SERPINF1, CLC, CENPE, H1-0, IDH2, POLE2, KIF15, ITGB3BP, SPON1, SPINK4, DCAF10, UBE2N, MIOS, GGA1, SV2A, MYBL2, LRBA, PRG2,
CEP15, UNG, COL18A1, ENO1, MSMO1, CD40, ZFP36L1, EIF2AK2, ACTN1, MS4A1, CCNB2, C11orf21, ETFB, ARG2, ASCL1, COL1A2, TSPAN4, XYLT1, RXYLT1, YEATS4, TTTY15, NOX1, RGL2, NPM3, APOA2,
NNAT, ALDOC

Gene list: CNTN1
contactin 1. The protein encoded by this gene is a member of the immunoglobulin superfamily. It is a glycosylphosphatidylinositol (GPI)-anchored neuronal membrane protein that functions as a cell adhesion molecule. It may play a role in the formation of axon connections in the developing nervous system. Multiple alternatively spliced transcript variants encoding different isoforms have been found for this gene. [provided by RefSeq, Dec 2011] (NCBI Entrez Gene Database, 1272)
Link: https://ncbi.nlm.nih.gov/gene/1272
